# BRD-K43620258_3,5-dichloro-2-hydroxy-N-(2-methoxy-5-phenylphenyl)benzenesulfonamide_RKO_6.0_h_80.0_um

Organism: Homo sapiens
Source: Harmonizome dataset LINCS L1000 CMAP Signatures of Differentially Expressed Genes for Small Molecules
Set type: small molecule perturbation
Association: gene-small molecule associations by differential expression of gene following small molecule perturbation
Measurement: gene expression by L1000 assay

Increased expression (91):
- 1060P11.3
- ALDH1A3 (aldehyde dehydrogenase 1 family member A3)
- ALDH6A1 (aldehyde dehydrogenase 6 family member A1)
- ALDOB (aldolase, fructose-bisphosphate B)
- AQP1 (aquaporin 1 (Colton blood group))
- ARHGAP29 (Rho GTPase activating protein 29)
- ARMCX1 (armadillo repeat containing X-linked 1)
- AZGP1 (alpha-2-glycoprotein 1, zinc-binding)
- BEX4 (brain expressed X-linked 4)
- BMP4 (bone morphogenetic protein 4)
- CA2 (carbonic anhydrase 2)
- CADM1 (cell adhesion molecule 1)
- CCN2 (cellular communication network factor 2)
- CCND2 (cyclin D2)
- CD200 (CD200 molecule)
- CD36 (CD36 molecule (CD36 blood group))
- CD74 (CD74 molecule)
- CDC50B (cell division cycle 50 P4-ATPase accessory subunit B)
- CHI3L1 (chitinase 3 like 1)
- CHMP4A (charged multivesicular body protein 4A)
- CHST15 (carbohydrate sulfotransferase 15)
- COL15A1 (collagen type XV alpha 1 chain)
- CRABP2 (cellular retinoic acid binding protein 2)
- CXADR (CXADR cell adhesion molecule)
- DKK3 (dickkopf Wnt signaling pathway inhibitor 3)
- DPYSL3 (dihydropyrimidinase like 3)
- DSG2 (desmoglein 2)
- ENPP2 (ectonucleotide pyrophosphatase/phosphodiesterase 2)
- EPAS1 (endothelial PAS domain protein 1)
- EPHX1 (epoxide hydrolase 1)
- ERBB4 (erb-b2 receptor tyrosine kinase 4)
- ESR1 (estrogen receptor 1)
- EXPH5 (exophilin 5)
- F11R (F11 receptor)
- FARP1 (FERM, ARH/RhoGEF and pleckstrin domain protein 1)
- FBXL12 (F-box and leucine rich repeat protein 12)
- FEZ1 (fasciculation and elongation protein zeta 1)
- FHL1 (four and a half LIM domains 1)
- FRY (FRY microtubule binding protein)
- FST (follistatin)
- G0S2 (G0/G1 switch 2)
- GAB2 (GRB2 associated binding protein 2)
- GREM1 (gremlin 1, DAN family BMP antagonist)
- GSTA1 (glutathione S-transferase alpha 1)
- HLA-DQA1 (major histocompatibility complex, class II, DQ alpha 1)
- HMOX1 (heme oxygenase 1)
- HOXB2 (homeobox B2)
- HSPA4 (heat shock protein family A (Hsp70) member 4)
- ID4 (inhibitor of DNA binding 4)
- IFT57 (intraflagellar transport 57)
- IGFBP5 (insulin like growth factor binding protein 5)
- IL1R1 (interleukin 1 receptor type 1)
- IPO13 (importin 13)
- IVNS1ABP (influenza virus NS1A binding protein)
- JAG1 (jagged canonical Notch ligand 1)
- JCHAIN (joining chain of multimeric IgA and IgM)
- KRT23 (keratin 23)
- MAGEA12 (MAGE family member A12)
- MAGEA4 (MAGE family member A4)
- MAN1A1 (mannosidase alpha class 1A member 1)
- MAOB (monoamine oxidase B)
- MME (membrane metalloendopeptidase)
- MMP1 (matrix metallopeptidase 1)
- MPO (myeloperoxidase)
- MSMB (microseminoprotein beta)
- MYB (MYB proto-oncogene, transcription factor)
- MYO1D (myosin ID)
- NIBAN1 (niban apoptosis regulator 1)
- ORC1 (origin recognition complex subunit 1)
- PCK1 (phosphoenolpyruvate carboxykinase 1)
- PDE4B (phosphodiesterase 4B)
- PEG10 (paternally expressed 10)
- PKP2 (plakophilin 2)
- PLIN2 (perilipin 2)
- PLPP3 (phospholipid phosphatase 3)
- RGCC (regulator of cell cycle)
- RGS5 (regulator of G protein signaling 5)
- SELENBP1 (selenium binding protein 1)
- SERPINA1 (serpin family A member 1)
- SGK1 (serum/glucocorticoid regulated kinase 1)
- SOCS2 (suppressor of cytokine signaling 2)
- SOX9 (SRY-box transcription factor 9)
- SPON1 (spondin 1)
- ST6GALNAC5 (ST6 N-acetylgalactosaminide alpha-2,6-sialyltransferase 5)
- TAF9 (TATA-box binding protein associated factor 9)
- TFAP2C (transcription factor AP-2 gamma)
- THBS1 (thrombospondin 1)
- THBS2 (thrombospondin 2)
- UGT2B17 (UDP glucuronosyltransferase family 2 member B17)
- VTCN1 (V-set domain containing T cell activation inhibitor 1)
- XIST (X inactive specific transcript)

Decreased expression (61):
ACACA, ANKRD10, ARL6IP5, BEX3, BIN1, BIRC5, BMI1, BST2, BTN3A1, C1S, CCND1, CHAC1, CXCL13, CXCL8, DDX3Y, DKK1, DNAJB1, EIF1AY, EIF5A, EXOSC4, FKBP11, GAK, GRWD1, GSAP, HLTF,
HOPX, HPGD, IER2, IFITM2, ITGB5, KDELR2, KDM5D, KIF2C, KRT10, LAPTM4B, LPCAT1, MBOAT7, MTCL1, NT5DC2, NUP62, PAN2, PI3, PIGG, PLSCR3, PRR5, RAE1, RGS2, RPS11, RPS21, SERPINB6,
SFN, SLC39A6, SLC75A1, SLCO1B3, SRPRB, TACC3, TAX1BP3, TCN1, TIMM22, TSPO, UBE2S
